Set: diethylstilbestrol rattus norvegicus gpl1355 brown norway gds2913 chdir
Species: Rattus norvegicus
Database: Enrichr library Drug Perturbations from GEO 2014
Study: GDS2913
Set type: genes differentially expressed after treatment with a drug or compound
Resource: http://www.ncbi.nlm.nih.gov/geo/

Up-regulated or higher (2750):
1369885_AT, 1371328_AT, 1373859_AT, 1374157_AT, 1374905_AT, 1376913_AT, 1377473_AT, 1378808_AT, 1379511_AT, 1381615_AT, 1382108_AT, 1382931_AT, 1385238_AT, 1385826_AT, 1389230_AT, 1392246_AT, 1392598_AT, 1393003_AT, 1393705_AT, 1398629_AT, AA799542, AA800519, AA800719, AA818718, AA848821,
AA849479, AA849985, AA850595, AA850695, AA851183, AA851914, AA891207, AA891634, AA891922, AA899943, AA926088, AA942765, AA943432, AA943744, AA943753, AA943771, AA943917, AA943983, AA944179, AA945615, AA945877, AA956417, AA956982, AA957343, AA957514,
AA963228, AA964244, AA964641, AA964789, AA965202, AA996491, AA996520, AA996630, AA997058, AA998903, Aak1, Abca3, Abcc3, Abce1, Abhd12, Abhd17a, Abhd3, Abhd4, Abtb1, Acap3, Acbd3, Acly, Aco2, Acp1, Acp5,
Acsl1, Acsl4, Acsl5, Acta1, Actb, Actl6b, Actr10, Actr1a, Actr1b, Acy1, Acyp1, Adcy6, Add1, Adgre5, Adipor1, Aebp1, Aga, Agap1, Agap2, Agap3, Agtpbp1, Ahcyl2, Ahi1, AI009094, AI009819,
AI012566, AI029275, AI029437, AI029492, AI029796, AI029833, AI030284, AI030349, AI030552, AI030771, AI031032, AI043627, AI044427, AI044984, AI045606, AI045724, AI045866, AI058746, AI058947, AI059603, AI059853, AI060225, AI070185, AI070839, AI071102,
AI071674, AI072679, AI073219, AI101117, AI102035, AI102514, AI102825, AI103506, AI103622, AI104258, AI104431, AI105202, AI111750, AI111767, AI111775, AI112098, AI112993, AI113308, AI137869, AI137878, AI137898, AI144986, AI145035, AI145487, AI146055,
AI146250, AI169490, AI169548, AI169620, AI170007, AI170182, AI170394, AI170561, AI171512, AI172024, AI172054, AI172146, AI172148, AI175795, AI176126, AI176231, AI176695, AI176713, AI176839, AI176867, AI177028, AI177180, AI177275, AI177281, AI178277,
AI179450, AI180400, AI228623, AI228955, AI229142, AI230396, AI232217, AI232337, AI233786, AI233857, AI235883, AI236099, AI406266, AI406341, AI406412, AI406804, AI407365, AI407547, AI407942, AI408520, AI408571, AI408914, AI410836, AI411149, AI411370,
AI411374, AI411989, AI412886, AI501937, AI511408, AI535104, AI548649, AI555295, AI555855, AI575081, AI575341, AI575519, AI577369, AI599125, AI599295, AI599365, AI599419, AI600042, AI600057, AI600221, AI639162, AI639256, AI704873, AI712582, AI715113,
AI715484, AI715578, AI716213, AI716512, AI763722, Aip, Ak2, Akap11, Akap13, Akap9, Akr1a1, Akr1c14, Akt1s1, Aktip, Aldh18a1, Aldh1l2, Aldh3a1, Aldoa, Alg2, Alg3, Alg5, Alkbh3, Alkbh5, Amer2, Amfr,
Amigo3, Amn1, Ampd2, Ampd3, Amz2, Anapc11, Anapc5, Angel1, Angel2, Ank3, Ankra2, Ankrd13a, Ankrd37, Ankrd40, Ankrd46, Ano1, Anp32a, Anp32b, Anp32e, Anxa11, Anxa3, Anxa5, Anxa6, Ap1g1, Ap1m1,
Ap1s1, Ap2b1, Ap3b1, Ap3d1, Ap3m1, Ap3s1, Ap3s2, Ap4s1, Apbb1, Aplp1, Apmap, Apoe, Apoo, App, Aqr, Araf, Arap2, Arb2a, Arcn1, Arf1, Arf3, Arf4, Arf5, Arfgap1, Arfgap3,
Arfgef1, Arfip1, Arfip2, Arhgap1, Arhgap18, Arhgap24, Arhgef28, Arl1, Arl10, Arl2bp, Arl4a, Arl6ip5, Arl8b, Armc10, Armc6, Armcx3, Armcx4, Arpc1a, Arpc2, Arpc5, Arpc5l, Arsb, Art1, Asah1, Asic2,
Asns, Asphd2, Asrgl1, Atf1, Atf4, Atf6, Atg13, Atg4b, Atl3, Atosa, Atox1, Atp10d, Atp1a1, Atp1b3, Atp2a2, Atp2a3, Atp5f1a, Atp5f1b, Atp5f1d, Atp5mc1, Atp5mc2, Atp5me, Atp5pd, Atp6ap1, Atp6v0a2,
Atp6v0c, Atp6v0d1, Atp6v0e2, Atp6v1a, Atp6v1b2, Atp6v1e1, Atp9b, Atraid, Atxn10, Aurkaip1, Avpi1, AW142828, AW144020, AW254358, AW434228, AW435170, AW522341, AW522833, AW523490, AW524670, AW525196, AW525722, AW525765, AW526072, AW526160,
AW526768, AW526991, AW527767, AW528643, AW529486, AW529552, AW530436, AW531275, AW531387, AW533027, AW533071, AW533838, AW533857, AW534601, AW535065, AW915012, AW916626, AW917920, AW918368, AW921158, B2m, B3GNT1, B3gnt2, B4galt3, B4galt4,
Bace2, Bag1, Bag6, Bap1, Bcan, Bcat1, Bckdhb, Bckdk, Bcl10, Bcl9l, Bcor, Bcr, Bdh1, Bdnf, BE095847, BE096287, BE096367, BE096857, BE097557, BE097945, BE098012, BE098803, BE098817, BE099608, BE099657,
BE100780, BE101108, BE101435, BE101933, BE104836, BE104877, BE105102, BE105131, BE106259, BE106891, BE107334, BE108776, BE109132, BE110028, BE110638, BE110655, BE110674, BE110785, BE111117, BE111600, BE112469, BE112744, BE113111, BE113113, BE113423,
BE114231, BE115041, BE116029, BE116226, BE116383, BE116820, BE117010, BE117446, BE117883, BE117884, BE117969, BE119400, BE120816, Bet1, Bex1, Bex3, BF282304, BF282644, BF283381, BF283556, BF283704, BF283846, BF284235, BF284510, BF284519,
BF284876, BF284885, BF285207, BF288208, BF289002, BF289150, BF289504, BF290684, BF386692, BF389151, BF389961, BF391905, BF393080, BF396151, BF396263, BF396416, BF396614, BF397301, BF397445, BF397998, BF398091, BF398168, BF398220, BF398618, BF399317,
BF400572, BF401469, BF401593, BF402365, BF403853, BF404393, BF405604, BF406693, BF406754, BF408015, BF408064, BF408403, BF410644, BF411420, BF415056, BF415216, BF418132, BF419731, BF420807, BF521753, BF524281, BF542447, BF545850, BF545930, BF546306,
BF553538, BF556405, BF558116, BF559410, BF559503, BF560693, BF561145, BF563970, BF564756, Bfar, BG371810, BG371864, BG372386, BG372455, BG373402, BG374114, BG374304, BG374402, BG374451, BG375798, BG376838, BG377743, BG378641, BG378743, BG378837,
BG378880, BG379394, BG380323, BG380399, BG381414, BG381555, BG662579, BG662710, BG662898, BG666712, BG666882, BG667371, BG667918, BG668273, BG669130, BG669441, BG670822, BG670847, BG671943, BG672572, BG673216, Bhlha15, BI273855, BI273981, BI275234,
BI275605, BI275654, BI277433, BI277492, BI278651, BI278846, BI279030, BI279363, BI279573, BI280028, BI280353, BI281753, BI282169, BI282296, BI282819, BI284393, BI285035, BI285335, BI285979, BI286390, BI289224, BI289692, BI290172, BI290283, BI291338,
BI291393, BI292028, BI294409, BI294908, BI294974, BI295011, BI295739, BI295776, BI295986, BI296012, BI296300, BI296427, BI296435, BI296570, BI296600, BI296605, BI296683, BI296897, BI298111, BI300199, BI300887, BI301280, BI302830, BI303031, BI303073,
BI303527, BI303627, BI303636, BI303657, Bik, Bin1, Bloc1s1, BM383435, BM383457, BM383645, BM383684, BM383834, BM383974, BM384012, BM384029, BM384151, BM384218, BM385296, BM385437, BM385616, BM386365, BM386808, BM387112, BM387125, BM387458,
BM387574, BM387719, BM389018, BM389061, BM389379, BM389611, BM389656, BM390248, BM390350, BM390440, BM390450, BM390536, BM390713, BM391661, BM392101, BM392147, Bola1, Bola3, Bop1, Brk1, Bsg, Bspry, Btbd1, Btbd2, Btf3,
Btg2, Btg3, Bysl, C1galt1c1, C1qa, C1qb, C1qbp, C1qc, C1qtnf6, C2cd2l, C3, Ca2, Cacna1g, Cad, Cadm1, Calb1, Calcb, Calm1, Calm2, Calr, Camk2b, Camk2d, Camsap1, Camsap2, Cand1,
Canx, Cap1, Capn1, Capn15, Capn8, Caprin1, Capza1, Capzb, Carhsp1, Casr, Castor2, Cav1, Cav2, Cbarp, Cbfb, Cbln1, Cbx3, Ccdc127, Ccdc47, Ccm2, Ccn3, Ccnd3, Ccng1, Ccni, Ccpg1,
Cct3, Cct4, Cct6a, Ccz1, Cd14, Cd151, Cd164, Cd200, Cd24, Cd2bp2, Cd44, Cd47, Cd55, Cd63, Cd81, Cdadc1, Cdc123, Cdc16, Cdc34, Cdc37, Cdc42, Cdc42ep5, Cdc42se1, Cdc50a, Cdca4,
Cdh22, Cdip1, Cdipt, Cdk2ap1, Cdk2ap2, Cdk4, Cdkn1b, Cdkn2c, Cdr2, Cebpd, Cebpg, Cebpz, Celf4, Celsr3, Cep170, Cep44, Cerk, Cers2, Cfl1, Cga, Cgref1, Chgb, Chi3l1, Chid1, Chn2,
Chpf, Chpf2, Chst2, Chst8, Chsy1, Ciapin1, Cilk1, Cinp, Cirsr, Cisd2, Cisd3, Cit, Cited4, Ckap4, Ckb, Clasp2, Cldn3, Cldn8, Clint1, Clip2, Cln5, Clpp, Clptm1l, Clta, Cltc,
Cluh, Clybl, Cmas, Cmip, Cnga1, Cnih1, Cnnm3, Cnot1, Cnpy2, Cnst, Cntfr, Cntn1, Coa5, Cog1, Cog6, Col16a1, Col18a1, Col5a1, Colgalt1, Colq, Commd7, Copa, Copb1, Copb2, Cope,
Copg1, Cops4, Cops7a, Cops8, Cops9, Copz1, Copz2, Coq6, Coq9, Cox14, Cox15, Cox4i1, Cox5a, Cox6c, Cox7a2, Cox7a2l, Cpe, Cpne1, Cpsf4, Cpz, Crbn, Creb3l1, Creg1, Creld2, Crem,
Crim1, Crispld2, Crls1, Crtap, Cryl1, Crym, Cryz, Cs, Csde1, Cse1l, Csf1r, Csgalnact1, Csnk1a1, Csnk1d, Csnk2a1, Csnk2b, Cst3, Ctbp1, Ctnna2, Ctps1, Ctps2, Ctsa, Ctsb, Ctsc, Ctsd,
Ctsf, Ctss, Cttn, Cuta, Cux1, Cxcl12, Cxxc5, Cyb561d2, Cyb5b, Cycs, Cyp20a1, Cyp26a1, Dab2ip, Dad1, Dap, Dazap2, Dcaf13, Dclk1, Dctd, Dctn6, Dcxr, Ddb1, Ddost, Ddrgk1, Ddt,
Ddx1, Ddx19a, Ddx21, Ddx25, Ddx3x, Ddx41, Ddx46, Ddx47, Ddx5, Ddx6, Defb24, Dennd10, Derl1, Desi1, Desi2, Dhrsx, Dhx8, Dkc1, Dkk3, Dlgap1, Dlst, Dmrta1, Dnajb11, Dnajc3, Dnase1l1,
Dnm1, Dock7, Dop1b, Dpagt1, Dph3, Dpm1, Dpm3, Dpp6, Dpp7, Dpp8, Drd2, Drd4, Dstn, Dtx3l, Dtymk, Dusp1, Dusp22, Dusp26, Dusp3, Dusp5, Dusp6, Dut, Dync1li1, Dync1li2, Dynll1,
Dynll2, Dynlt2b, Dynlt3, Dyrk3, E2f6, Eaf1, Ebag9, Ebna1bp2, Ecel1, Edc4, Edem1, Edem2, Edf1, Eef1a2, Eef1b2, Eef1d, Eef1e1, Eef1g, Eef2, Efemp2, Efna1, Egfl7, Egfr, Egr1, Eid1,
Eif1, Eif1a, Eif2a, Eif2b3, Eif2d, Eif2s1, Eif2s3, Eif3b, Eif3d, Eif3e, Eif3f, Eif3g, Eif3h, Eif3i, Eif3k, Eif3l, Eif3m, Eif4a1, Eif4b, Eif4e2, Eif4e3, Eif4ebp3, Eif4g1, Eif4g2, Eif4h,
Eif5, Eif5a, Eif6, Eipr1, Elavl1, Elk3, Ell, Elmo1, Eloa, Elovl1, Elovl2, Elovl4, Elp2, Elp5, Emb, Emc10, Emc3, Emd, Emg1, Emilin1, Emp2, Emp3, Enoph1, Enpp1, Entpd5,
Entr1, Entrep3, Eny2, Epb41l3, Eprs1, Ergic2, Ergic3, Eri3, Erlec1, Erp29, Erp44, Esrp1, Etf1, Etl4, Ets2, Etv1, Etv5, Evl, Ewsr1, Exoc1, Exoc5, Ext1, Ext2, Ezr, Fabp3,
Fabp5, Faf1, Faf2, Fam107b, Fam114a1, Fam117a, Fam120a, Fam13c, Fam149b1, Fam151a, Fam167a, Fam32a, Fam3a, Fam3c, Fam43a, Fam89b, Farp2, Farsb, Fat1, Fau, Fbl, Fbxl3, Fbxl5, Fbxo8, Fbxo9,
Fbxw2, Fbxw8, Fcer1g, Fcf1, Fcgrt, Fcrl2, Fem1a, Fgf13, Fh, Fhip2a, Fhl1, Fibin, Fig4, Fitm2, Fkbp10, Fkbp11, Fkbp1a, Fkbp2, Fkbp9, Fktn, Fn3k, Fndc3b, Fndc5, Fnta, Fntb,
Fos, Foxj3, Frmd8, Fth1, Ftl1, Fto, Fuca1, Fuca2, Fundc2, Tbrg1, G6pc3, G6pd, Gaa, Gabarap, Gabarapl2, Gabrg1, Galc, Gale, Galk1, Galnt1, Galnt14, Galnt2, Galnt5, Ganab, Gap43,
Gapdh, Gar1, Gars1, Gart, Gas5, Gas6, Gatad1, Gatm, Gba1, Gbf1, Gca, Gcn1, Gda, Gdi1, Gdi2, Gem, Get3, Gfra1, Gga2, Ggct, Ggcx, Ggh, Ggnbp2, Gh1, Gigyf1,
Ginm1, Glb1, Glrx, Gls, Glt8d1, Glud1, Glul, Gmds, Gmppa, Gmppb, Gmpr, Gmps, Gnai1, Gnas, Gnb1, Gnb2, Gnb5, Gng10, Gnpda1, Gnptg, Golga3, Golga4, Golgb1, Golim4, Golm2,
Golph3, Golt1b, Gorasp2, Gosr2, Got1, Gpbp1, Gpc1, Gpc4, Gpd1, Gphra, Gpi, Gpnmb, Gpr107, Gpr108, Gpr12, Gpr150, Gpr176, Gpr180, Gpr19, Gpr6, Gpr85, Gpr88, Gps1, Gpx1, Gpx3,
Gramd1c, Grb2, Gria1, Grik1, Grin1, Grn, Gsap, Gspt1, Gsto1, Gtf2a2, Gtf2b, Gtf2f1, Gtf2h3, Gtf3c1, Guca2b, Gucy1a1, Guk1, Gusb, Gyg1, H1f0, HIST2H2AA3, H2aj, H2az1, HIST1H2BH, H3f3b,
Hagh, Hapln4, Hars1, Hbp1, Hbq1b, Hbs1l, Hcfc1r1, Hcn2, Hdac1, Hdac5, Hdhd2, Hdhd3, Hdlbp, Heatr5a, Hepacam2, Herc4, Hexa, Hfe, Hid1, Hif1a, Higd2a, Hipk2, Hm13, Hmgb1-ps33, Hmgn1,
Hmgn3, Hmox2, Hnrnpa0, Hnrnpa1, Hnrnpa2b1, Hnrnpa3, Hnrnpab, Hnrnpf, Hnrnpk, Hnrnpu, Hpca, Hpcal1, Hsbp1, Hsd3b7, Hsp90ab1, Hsp90b1, Hspa13, Hspa4, Hspa5, Hspa8, Hspa9, Hspe1, Htr3a, Htr5b, Htra1,
Hunk, Hyi, Hyou1, Hypk, Ica1, Id1, Id2, Id3, Ide, Idh2, Idh3b, Ier2, Ier3, Ifi27, Ifi27l2a, Ifitm2, Ifrd1, Ifrd2, Ift20, Ift46, Ift52, Igf1, Igf2r, Igfbp3, Igsf1,
Ikbip, Il10rb, Il13ra1, Il34, Il6st, Ilk, Immt, Imp4, Impdh2, Ina, Ing4, Ints14, Ints3, Ints4, Ints6, Ints6l, Ip6k1, Ipo4, Ipo5, Ipo7, Ipo9, Iqgap1, Irak1, Irs2, Isca1,
Isoc1, Ist1, Isyna1, Itfg1, Itga6, Itgb1, Itm2b, Itpk1, Itprid2, Ivns1abp, Iws1, Jagn1, Jak1, Jkamp, Jmjd8, Josd1, Jpt2, Jtb, Junb, Jund, Kansl2, Kars1, Katnb1, Kcna4, Kcnip2,
Kcnk1, Kcnk12, Kcnma1, Kcnv1, Kctd3, Kdelr1, Kdelr2, Kdelr3, Kdr, Keap1, Khdrbs1, Khdrbs2, Khsrp, Kif5c, Klc2, Klf13, Klf15, Klhdc2, Klhdc3, Klhl21, Klhl22, Klhl32, Klhl38, Klk1, Kpnb1,
Krtcap2, Lamb2, Lamp1, Lamtor2, Lamtor4, Lancl1, Laptm4a, Laptm4b, Large2, Larp1, Larp6, Lars1, Lbh, Lbp, Ldha, Ldlr, Leprotl1, Letmd1, Lgals1, Lgals3, Lgals8, Lgmn, Lhfpl3, Lhpp, Lingo1,
Litaf, Lix1l, Lman1, Lman2, Lman2l, Lmf2, Lmna, Lmo4, C8h11orf87, C1h6orf120, Nkapd1, Ost4, Tmem167a, LOC100359980, LOC100360056, LOC100360384, Dnajc1, Eef1a1l1, Dscam, LOC100360491, LOC100360507, Snrpa1, Micos10l1, Zfp27, Rps18l5,
Dhx29, Txndc5, Peg3, Nt5c2, LOC100363662, LOC100363708, LOC100363838, LOC100363863, LOC100364467, Rprd2, Ctdsp2, Snrpe-ps2, LOC257642, Hba-a3, Cep192, Rab11fip5, LOC363306, LOC366772, Ubap2l-ps1, Fcgr2al1, Pum3, Cep128, LOC501091, LOC501266, Mydgf,
Mettl1, Rpl37a-ps12, Fndc10, Cul7, Thbs3, Jarid2, Mia3, Pja1, Cep43, Rnpepl1, Chchd7, Smap1, Tcim, Dhx34, Akap19, LOC102555503, Uqcr10, LOC686617, Ipo8, Ss18l2, LOC687516, U2af1, Snrpd3, Zfp106, Arl16,
Rps2-ps42, Hmcn2, Wdr36, Cox6b1, LOC689723, Uqcc3, Znf865, LOC691600, Lpcat1, Lpl, Lrp1, Lrp10, Lrp11, Lrpap1, Lrrc10b, Lrrc41, Lrrc59, Lrrc73, Lrrfip1, Lrrn3, Lrtm2, Lsm1, Lsm12, Lsm6, Lsr,
Lta4h, Ltbp3, Ltn1, Ly6e, Lypla2, Lyrm2, Lztr1, M6pr, Macrod2, Madd, Maged1, Maged2, Magt1, Malsu1, Maml3, Man1a1, Man1b1, Man2a1, Manbal, Manf, Map1lc3b, Map2k5, Mapk12, Mapk14, Mapk3,
Mapre1, Marchf5, Marchf8, Marcks, Mars1, Marveld1, Mast2, Mat2a, Matn2, Max, Mb21d2, Mbd2, Mbnl2, Mcl1, Mcm7, Mcrip1, Mcts1, Mcts2, Mdm2, Mdp1, Med13l, Med16, Med19, Mef2a, Meis1,
Meis3, Mesd, Metrnl, Mettl22, Mettl3, Mettl9, Mfge8, Mfn2, Mfng, Arxes1, Tfdp1, C7h8orf82, Mgst3, Mical2, Mier3, Mif, Mindy2, Minpp1, Mknk2, Mlec, Mlx, Mmachc, Mmadhc, Mmd, Mmgt1,
Mmgt2, Mogs, Morf4l1, Morf4l2, Mospd3, Mpg, Mphosph6, Mphosph8, Mpnd, Mpp3, Mpped2, Mprip, Mpzl1, Mrfap1, Mrpl10, Mrpl12, Mrpl15, Mrpl17, Mrpl23, Mrpl27, Mrpl34, Mrpl36, Mrpl37, Mrpl4, Mrpl40,
Mrpl43, Mrpl44, Mrpl52, Mrpl55, Mrpl57, Mrps12, Mrps15, Mrps18a, Mrps18b, Mrps24, Mrps30, Mrps33, Mrps34, Msmp, Msrb2, Mt1a, Mtch2, Mthfd2, Mtmr4, Mtss1, Mvb12a, Mxd4, Mxi1, Mybbp1a, Myc,
Mycbp2, Mycn, Myh14, Myl12b, Myo1c, Myo5b, Myom2, Mypn, Mzb1, Nab1, Nab2, Nabp2, Naca, Nadk, Naglu, Nans, Napa, Napb, Napg, Narf, Nars1, Nbr1, Ncald, Nckap1, Ncoa6,
Ncstn, Ndel1, Ndfip2, Ndrg2, Ndrg4, Ndufa1, Ndufa11, Ndufa3, Ndufa5, Ndufa9, Ndufb10, Ndufb11, Ndufb2, Ndufb3, Ndufb4, Ndufb6, Ndufb7, Ndufc1, Ndufv3, Necap1, Nedd4, Nefm, Nek6, Nek7, Nelfa,
Nell2, Neto2, Neu1, Neurod1, Nfatc1, Nfatc3, Nfkbia, Nfx1, Nhlrc3, Nhp2, Ninj1, Nipa2, Nipal2, Nisch, Nit1, Nkain3, Nkap, Nle1, Nmb, Nme1, Nme2, Nnt, Noc4l, Nol3, Nolc1,
Nomo1, Nono, Nop10, Nop16, Nop53, Nop56, Nox1, Npdc1, Npm1, Nppc, Npr2, Nprl2, Nptxr, Nr2f6, Nr4a1, Nr4a2, Nr4a3, Nrarp, Nrbf2, Nrcam, Nrep, Nrip1, Nsa2, Nsf, Nsun2,
Nt5dc2, Ntf3, Ntm, Ntmt1, Nucb1, Nucb2, Nucleolin, Nudcd1, Nudcd3, Nudt16l1, Nudt7, Nufip1, Numa1, Nup210, Nup88, Nus1, Oat, Oaz1, Oaz2, Ociad1, Odc1, Ogdh, Ogfod3, Ola1, Olfm1,
Olfm3, Olfml3, Opn3, Ormdl2, Os9, Osbp, Osbpl2, Ostc, Otud1, Otud5, Oxct1, Oxsr1, P3h1, P3h3, P3h4, P4ha1, P4ha2, P4hb, Nupr1, Pabpc1, Pabpc4, Pacc1, Pafah1b1, Pafah1b3, Paip2,
Pak3, Pals2, Pam, Pan3, Pank2, Paox, Papola, Papss2, Park7, Parl, Parp1, Parp6, Parp9, Pbdc1, Pbrm1, Pbx3, Pbxip1, Pcbp1, Pcbp2, Pcbp3, Pcbp4, Pcdh10, Pcdh9, Pcdhga1, Pcdhgc5,
Pck2, Pcolce, Pcsk1, Pcsk2, Pcsk6, Pcyt1a, Pdcd2, Pdcd4, Pdcd6, Pdcl3, Pde10a, Pde2a, Pde4b, Pde4dip, Pdgfrl, Pdia3, Pdia4, Pdia5, Pdia6, Pdk1, Pdlim3, Pdp1, Pdpn, Pds5a, Pdyn,
Pdzd11, Pelo, Pemt, Pes1, Pex11g, Pfdn2, Pfdn6, Pfkm, Pfn1, Pfn2, Pgam1, Pgap4, Pggt1b, Pgk1, Pgm1, Pgm2l1, Pgr, Pgrmc2, Phb1, Phb2, Phf5a, Phpt1, Phyhip, Pi4k2b, Pi4ka,
Picalm, Pick1, Pigk, Pigp, Pigq, Pigt, Pigx, Pigy, Pim3, Pin1, Pip5k1b, Pip5k1c, Pitpna, Pitpnm1, Pitrm1, Pitx2, Pja2, Pkhd1l1, Pkm, Pkp2, Plaat1, Plcl1, Pld3, Plec, Plekha5,
Plekhb2, Plekhh3, Plk2, Plk4, Plod1, Plod2, Plod3, Plp2, Plpp1, Plpp3, Plpp5, Plpp6, Plpp7, Plscr1, Plxnb2, PMF31, Pmm1, Pnrc1, Pnrc2, Pofut2, Pold2, Polr1f, Polr2c, Polr2e, Polr2g,
Polr2i, Polr3e, Pomgnt1, Pomgnt2, Pomk, Pomp, Pon2, Pou6f1, Ppan, Ppard, Ppib, Ppic, Ppil3, Ppm1a, Ppm1g, Ppm1l, Ppme1, Ppp1ca, Ppp1cc, Ppp1r10, Ppp1r12c, Ppp1r14b, Ppp1r15a, Ppp1r3c, Ppp2ca,
Ppp2r1a, Ppp2r1b, Ppp2r3a, Ppp2r5c, Ppp2r5e, Ppp3cb, Ppp3r1, Ppp4r2, Ppp6r1, Ppp6r2, Pprc1, Praf2, Prdm5, Prdx3, Prdx4, Prelid1, Prepl, Prickle1, Prkag2, Prkar1a, Prkar1b, Prkcb, Prkce, Prkcsh, Prl,
Prnp, Prorsd1, Prpf19, Prpf4, Prpf6, Prpf8, Prps1, Prr15, Prrc1, Prrt1, Prtfdc1, Psmc4, Psmd11, Psmd8, Psme3, Psmf1, Psmg1, Psmg3, Psmg4, Pten, Ptk2, Ptk2b, Ptma, Ptn, Ptp4a1,
Ptp4a2, Ptp4a3, Ptpa, Ptpn1, Ptpn3, Ptpra, Ptprn, Ptprn2, Ptprs, Ptprv, Pus3, Pvalb, Pxdn, Pxmp4, Pycr1, Pycr3, Qsox1, Qsox2, Rab18, Rab1a, Rab1b, Rab24, Rab2a, Rab34, Rab3d,
Rab40b, Rab4b, Rab5a, Rab6a, Rab7a, Rabac1, Rabl6, Rac1, Rack1, Rad18, Rad23b, Rala, Ralgapb, Ranbp3, Rangap1, Rasa4, Rasd1, Rasl10b, Rassf4, Rbm10, Rbm18, Rbm20, Rbm42, Rbm8a, Rcan1,
Rcn1, Rcn3, Recql, Reep5, Reg3b, Rell1, Rell2, Reln, Rem2, Rer1, Resp18, Rexo2, Rfng, Gatd3a, Glmp, Rtraf, Emc7, Sanbr, C5h1orf210, 2510039O18Rikl, Card19, Tubgcp4, Rab5if, Odr4, Bltp2,
Bacc1, C17h7orf25, Timm29, C8h15orf61, Hectd3, Armh4, Rusf1, Tmem59, C10h5orf15, Cfap161, Tslig2, Fam219b, Ndnf, C1h11orf24, Minar2, C9orf72, C5h1orf122, Zfta, Naa12, Dnajc19, Tmem258, Hgsnat, Cdk8, Rpl8l1, Dock4,
Fam174c, Taf11l1, Qars1, Nbea, Erbin, C18h18orf32, Tbc1d8b, Cog5, Tmem263, Uggt2, Dhrs7, C10h17orf58, Arhgef10, Bola2, Ski, Rnf138l1, Cdk11bl1, Meg3, RGD1584021, C20h6orf89, Rgp1, Rgs3, Rgs4, Rhbdf1, Rheb,
Rhoa, Rhoq, Rimbp2, Rin2, Rint1, Riok3, Rlim, Rln1, Rnasek, Rnd3, Rnf114, Rnf13, Rnf145, Rnf167, Rnf187, Rnf39, Rnf4, Rnf7, Rnls, Rnmt, Rnpep, Robo2, Romo1, Rora, Rpa3,
Rpl10a, Rpl12, Rpl14, Rpl15, Rpl17, Rpl18, Rpl18a, Rpl19, Rpl21, Rpl22, Rpl23, Rpl23a, Rpl24, Rpl28, Rpl29, Rpl3, Rpl30, Rpl31, Rpl32-ps3, Rpl35, Rpl36a, Rpl36al1, Rpl38, Rpl39l1, Rpl4,
Rpl5, Rpl6, Rpl7, Rpl7a, Rpl8, Rpl9, Rplp0, Rplp1, Rpn1, Rpn2, Rps10, Rps11, Rps12, Rps13, Rps15, Rps15a, Rps16, Rps17, Rps2, Rps21, Rps23, Rps24, Rps25, Rps26, Rps27a,
Rps28, Rps29, Rps3, Rps3a, Rps4x, Rps5, Rps6, Rps6ka3, Rps6ka6, Rps7, Rps8, Rps9, Rpsa, Rpusd2, Rraga, Rrbp1, Rrn3, RT1-CE16, Rtcb, Rtn2, Rtn3, Rufy1, Rundc3a, Rwdd4, Rybp,
Ryk, S100a10, S100g, S100pbp, S1pr5, Sar1a, Saraf, Sardh, Sav1, Sbf1, Scamp1, Scamp2, Scamp3, Scamp4, Scarb2, Scarf2, Scfd1, Scg2, Scg3, Scn1b, Scyl1, Sdc4, Sdcbp, Sde2, Sdf4,
Sdhb, Sdhd, Sec11a, Sec11c, Sec13, Sec16a, Sec16b, Sec22a, Sec22b, Sec23b, Sec23ip, Sec24a, Sec24c, Sec24d, Sec31a, Sec61a1, Sec61b, Sec61g, Sec62, Selenof, Selenom, Selenot, Sema3b, Senp3, Senp6,
Septin2, Septin9, Serbp1, Serf1, Serf2, Sergef, Serp1, Serpinf1, Serping1, Sez6l2, Sf3b1, Sf3b3, Sf3b4, Sf3b5, Sfr1, Sfxn1, Sgcb, Sgk1, Sgsm3, Sh2b1, Sh3bgr, Sh3bgrl2, Sh3bgrl3, Sh3d19, Sh3gl1,
Sh3gl3, Sh3kbp1, Shisa4, Shisa5, Shmt2, Shoc2, Sidt2, Sigmar1, Sik1, Sik2, Sil1, Sipa1l1, Sirpa, Sirt6, Skap2, Slc10a3, Slc12a8, Slc16a1, Slc16a7, Slc17a5, Slc17a6, Slc18b1, Slc19a2, Slc1a5, Slc24a3,
Slc25a12, Slc25a17, Slc25a22, Slc25a3, Slc25a39, Slc25a42, Slc25a5, Slc25a51, Slc2a1, Slc2a5, Slc30a4, Slc30a5, Slc30a6, Slc30a7, Slc31a1, Slc33a1, Slc35b1, Slc35b2, Slc35c1, Slc35e1, Slc35c2, Slc38a10, Slc38a2, Slc38a4, Slc39a13,
Slc39a14, Slc39a6, Slc39a7, Slc3a2, Slc48a1, Slc49a4, Slc4a11, Slc50a1, Slc6a17, Slc7a1, Slc7a14, Slc7a7, Slfn2, Slit1, Smad4, Smarca4, Smco4, Smim11, Smim12, Smim14, Smim7, Smpd1, Smyd2, Snap23, Snap25,
Sncb, Snd1, Snhg4, Snrpb, Snrpc, Snrpf, Snrpn, Snurf, Snx1, Snx12, Snx17, Snx3, Snx33, Snx7, Snx9, Sod2, Son, Sostdc1, Sox18, Sp1, Spag9, Sparc, Sparcl1, Spart, Spata20,
Spcs1, Spcs2, Spcs3, Spint2, Spns2, Spock2, Spon1, Sppl2a, Sprn, Spry2, Spry4, Spsb3, Sqstm1, Sra1, Srm, Srp19, Srp54a, Srp68, Srp72, Srp9, Srpra, Srprb, Srr, Srsf2, Srsf6,
Srsf9, Srxn1, Ssna1, Ssr1, Ssr2, Ssr3, Ssr4, Sstr2, Sstr3, Ssu72, St3gal3, St3gal4, St6galnac4, St7, Stag1, Stard10, Stc2, Stk24, Stk39, Stoml2, Strap, Stt3a, Stub1, Stx16, Stx5,
Stxbp1, Suds3, Sugt1, Supt6h, Supv3l1, Surf4, Susd4, Svip, Swsap1, Syn2, Syncrip, Syne4, Syngr2, Syp, Sypl1, Sys1, Syt17, Syt4, Syt9, Syvn1, Szrd1, Tacc1, Tada2b, Taf10, Taf13,
Taf1d, Taf9, Tafa5, Tafazzin, Tardbp, Tbc1d15, Tbc1d17, Tbc1d25, Tbc1d8, Tbc1d9, Tbc1d9b, Tbl1x, Tceal5, Tceal8, Tceal9, Tcf25, Tcf4, Tcn2, Tcp1, Tcta, Tecr, Tent5a, Tepsin, Tex261, Tfg,
Tfpi, Tfrc, Tgfbi, Tgoln2, Thap12, Thbs4, Thoc3, Thrap3, Thrb, Thtpa, Thy1, Tial1, Timm17a, Timm23, Timmdc1, Tiparp, Tlcd3b, Tle5, Tlnrd1, Tm2d1, Tm2d2, Tm9sf1, Tm9sf2, Tm9sf3, Tm9sf4,
Tmbim6, Tmco1, Tmed10, Tmed2, Tmed3, Tmed4, Tmed7, Tmed9, Tmem107, Tmem115, Tmem119, Tmem128, Tmem132a, Tmem147, Tmem14c, Tmem150a, Tmem164, Tmem165, Tmem176a, Tmem179, Tmem179b, Tmem181, Tmem185b, Tmem208, Tmem214,
Tmem219, Tmem223, Tmem230, Tmem238, Tmem248, Tmem259, Tmem39a, Tmem41a, Tmem43, Tmem45a, Tmem50a, Tmem50b, Tmem63c, Tmem65, Tmem87b, Tmem97, Tmem9b, Tmf1, Tmsb10, Tmub2, Tmx1, Tnc, Tnip1, Tnpo2, Tnpo3,
Tnr, Tnrc6b, Tollip, Tomm20, Tomm5, Tomm6, Tomm70, Tor1aip2, Tor1b, Tox4, Tp53i13, Tpd52, Tpd52l1, Tpi1, Tpm3, Tpm4, Tpmt, Tpp1, Tpt1, Tra2b, Trabd, Tram1, Trappc12, Trappc2l, Trappc6b,
Trhr, Trib2, Trim27, Trio, Trip4, Trmt1, Trmt5, Trmt61a, Trnau1ap, Trnt1, Trpc4ap, Tsc22d1, Tsg101, Fam98a, Tsn, Tspan13, Tspan31, Tspan7, Tspyl4, Tsr1, Tssc4, Ttc13, Ttc19, Ttc3, Ttc39b,
Ttc7b, Tti1, Ttll12, Ttyh1, Tubb5, Tubb2a, Tubb2b, Tubg1, Tubgcp2, Tufm, Tvp23b, Txndc11, Txnl1, Tyw3, Uba1, Uba5, Uba52, Ubap2, Ubb, Ubc, Ube2b, Ube2d3, Ube2f, Ube2g2, Ube2j1,
Ube2l3, Ube2q1, Ube2ql1, Ube2s, Ube2v1, Ube2z, Ube4a, Ubfd1, Ubl3, Ubl4a, Ubn1, Ubqln1, Ubr7, Ubxn4, Uchl1, Ufc1, Ufl1, Ufm1, Ufsp2, Uggt1, Unc50, Unc79, Uqcrfs1, Uqcrh, Uqcrq,
Urod, Use1, Uso1, Usp10, Usp19, Usp3, Usp34, Usp47, Usp9x, Uspl1, Utp4, Vamp4, Vash1, Vcan, Vcf1, Vcp, Vdac1, Vdac2, Vdac3, Vegfa, Vgf, Vgll2, Vip, Vkorc1, Vkorc1l1,
Vldlr, Vmp1, Vopp1, Vps26b, Vps28, Vps41, Vps53, Wars1, Wbp11, Wbp4, Wdfy2, Wdr26, Wdr45, Wdr74, Wdr83os, Whrn, Wipi1, Wnk1, Wnk2, Wnt10a, Wnt4, Wsb2, Xbp1, Xk, Xpot,
Xrcc1, Yaf2, Yars1, Ybx1, Ybx3, Yif1a, Yipf3, Yipf4, Yipf5, Ykt6, Yme1l1, Ypel3, Ypel4, Ythdf1, Ythdf2, Ywhag, Ywhaq, Ywhaz, Zbtb4, Zc3h11a, Zc3h15, Zdhhc13, Zdhhc5, Zdhhc9, Zer1,
Zfp180, Zfp266, Zfp330, Zfp354c, Zfp358, Zfp36, Zfp524, Zfp703, Zfp706, Zftraf1, Zkscan1, Zmpste24, Zmynd8, Zfp148, Zfp9, Zfp260, Zfp423, Zfp46, Giot1, Znhit1, Znhit2, Znrd2, Znrf2, Zranb2, Zw10
